Organism: Homo sapiens
Source: Enrichr library LINCS L1000 Chem Pert
Set type: genes differentially expressed after treatment with a drug or compound
Resource: https://clue.io/

Up-regulated or higher (23):
CHM TRIM13 SLC27A3 ITIH4 COL2A1 DLGAP2 COL4A3 DCAF11 DPT ATP2A3 NEU2 AP3B1 ID4 ADARB1 SLC14A2 RNASEH2A EPS8 PMP22 ZNF821 ULBP1 KATNA1 APOBEC3A CES2

Down-regulated or lower (61):
ABHD2 ADAM3A ADAMTS9 AEN AKTIP ANGPT2 ANK1 ARID4A ATG9A ATP2A3 ATP2B2 ATP5PO ATP9A ATXN7L1 BBS4 C19orf53 CALY CAPZA2 CCHCR1 CCL5 CD40 CD55 CDC40 CERS4 CHERP
CHRD CIAO3 CLCNKB CLSTN1 CRB1 CREB3L1 DHRS2 DOCK9 EFCAB11 EIF1AX EPAS1 EPRS1 FAM13A FZD1 GAS2 GPRASP3 GYG2 H3C8 HLA-DMA IFNA2 IGFBP1 ITGBL1 LINC01565 MACF1 MISP
MOG NRG1 OR2W1 P2RY13 POLG2 POP4 PPP1R17 STAT5B XYLB ZDHHC6 ZNF329

Gene set: CPC014 PHH 24H-r3904-10.0
